Gene set: TTLL4
Organism: Homo sapiens
Source: Harmonizome dataset CM4AI KOLF21J CRISPRi Gene Perturbation Atlas
Set type: gene perturbation
Association: gene-gene perturbation associations by differential expression of gene A following perturbation of gene B
Measurement: gene expression by RNA-seq
tubulin tyrosine ligase-like family member 4.  (NCBI Entrez Gene Database, 9654)

Increased expression (216):
MS4A6E, PPBP, TEX13B, OR2A42, SOX18, SPDYE4, SLC22A13, SP7, TCAF2, FHL5, CD19, IGFL2, HNF4A, COL19A1, NTRK2, PIGZ, CFHR4, NAPSA, MAP3K7CL, LIPN, NPPB, RFPL2, ANKRD34A, SUSD2, MUC20,
OXT, RHO, LGALS4, ACY3, GSTT2, THEMIS, FAM9C, STAP1, HBZ, S100A3, PTGFR, TRPV5, BSX, LRRC10B, RGPD3, KHDC3L, KCNE2, F2, LACTBL1, ERAP2, WEE2, ACKR5, ROPN1B, CCER2, GPR35,
PNLIPRP1, FRG2C, FMO2, WNT16, GRAP, ABCA9, OTOF, H1-6, DPEP2NB, CTXND1, CPHXL, DNAAF6, CALHM5, CBLIF, G6PC1, ALPG, H3-5, GATA3, SYT15, WNT9B, TLR7, TLR1, C1orf162, PTP4A1, HPR,
OR7C1, LOC390937, SPDYE6, SCARA5, TFEC, MYOT, TAS1R1, FGFBP2, IL1R1, UTS2, PGLYRP1, BARX1, CLDN22, S100P, SLC12A3, SYCP2, ST8SIA4, CIDEA, C2orf66, MKRN3, ERICH6B, GOLGA6B, CALHM1, NPFFR1, HKDC1,
MEFV, CLEC4F, CYP2A6, APOC4, SERPIND1, NPPA, A3GALT2, FNDC9, FNDC8, CLIC3, TNR, C11orf96, SMIM23, FIBIN, LMOD3, SERPINA5, C1orf105, MYADML2, RASA4, GPR149, SERPINB5, LMX1B, CCDC70, SMPD3, OR52N4,
TMPPE, CD28, ZCCHC12, ZNF843, SPATA9, PTPN22, SPEF1, TH, FCRLB, SIGLEC15, VAV1, ALAS2, ZNF471, GPR50, CARD9, CEACAM21, IL37, MMP12, CARNS1, PADI4, XCR1, HHIPL2, GCM1, SDSL, OR10G4,
IL10RA, SLX1A, ADRA1B, NNMT, VWC2L, CD34, SUN3, TOPAZ1, MEIG1, NLRP3, MT1A, ABRA, FCRL5, RAB5IF, CNOT6, FRMD5, KICS2, ZNF783, IDI1, LHX1, CD200R1, CFAP53, RTP1, B3GNT9, ENKUR,
ZNF114, CHPF, STRN3, RPS12, MLH1, DGKH, SKA2, GALNT17, FAM81A, GYG2, GALNT14, ZNF460, PEX1, RGS17, MYNN, MRPL54, PNMA8B, KCNJ4, SLC24A4, OR2A7, C20orf204, EDEM3, DOCK6, CIAO3, CDCA8,
SMIM10L1, ZC3H18, TAF3, APCDD1, CEP120, SRP19, CHMP1A, EIF4B, CARD19, USP20, ZNF557, MRPL49, NFKBID, DUS1L, CLIP2, LAMC3

Decreased expression (108):
- FAM107A (family with sequence similarity 107 member A)
- HAS1 (hyaluronan synthase 1)
- ACSL5 (acyl-CoA synthetase long chain family member 5)
- ANKRD63 (ankyrin repeat domain 63)
- PTGER1 (prostaglandin E receptor 1)
- SPATA22 (spermatogenesis associated 22)
- GABRD (gamma-aminobutyric acid type A receptor subunit delta)
- ARHGEF25 (Rho guanine nucleotide exchange factor 25)
- PRSS54 (serine protease 54)
- PSCA (prostate stem cell antigen)
- BATF2 (basic leucine zipper ATF-like transcription factor 2)
- DDX4 (DEAD-box helicase 4)
- RNF222 (ring finger protein 222)
- SPDYE17 (speedy/RINGO cell cycle regulator family member E17)
- GAD2 (glutamate decarboxylase 2)
- SLC23A1 (solute carrier family 23 member 1)
- SVOP (SV2 related protein)
- MCHR1 (melanin concentrating hormone receptor 1)
- INSL6 (insulin like 6)
- P2RX3 (purinergic receptor P2X 3)
- HES3 (hes family bHLH transcription factor 3)
- TRIM17 (tripartite motif containing 17)
- GJA9 (gap junction protein alpha 9)
- SPOCD1 (SPOC domain containing 1)
- MEPE (matrix extracellular phosphoglycoprotein)
- PRICKLE3 (prickle planar cell polarity protein 3)
- CFAP61 (cilia and flagella associated protein 61)
- CFAP141 (cilia and flagella associated protein 141)
- MXRA5 (matrix remodeling associated 5)
- MEIS2 (Meis homeobox 2)
- TNFRSF11B (TNF receptor superfamily member 11b)
- VMAC (vimentin type intermediate filament associated coiled-coil protein)
- KLHL32 (kelch like family member 32)
- POLR2C (RNA polymerase II subunit C)
- MSS51 (MSS51 mitochondrial translational activator)
- HGH1 (HGH1 cochaperone)
- MAMSTR (MEF2 activating motif and SAP domain containing transcriptional regulator)
- ADAMTS5 (ADAM metallopeptidase with thrombospondin type 1 motif 5)
- LYAR (Ly1 antibody reactive)
- MALSU1 (mitochondrial assembly of ribosomal large subunit 1)
- FAM133A (family with sequence similarity 133 member A)
- FBXO4 (F-box protein 4)
- ANKDD1B (ankyrin repeat and death domain containing 1B)
- SPNS2 (SPNS lysolipid transporter 2, sphingosine-1-phosphate)
- CCDC142 (coiled-coil domain containing 142)
- FAM107B (family with sequence similarity 107 member B)
- ZNF408 (zinc finger protein 408)
- ATXN10 (ataxin 10)
- EXO5 (exonuclease 5)
- ZNF879 (zinc finger protein 879)
- AARS1 (alanyl-tRNA synthetase 1)
- APRT (adenine phosphoribosyltransferase)
- SPATS2L (spermatogenesis associated serine rich 2 like)
- VSIG10L (V-set and immunoglobulin domain containing 10 like)
- FAM149A (family with sequence similarity 149 member A)
- TRIB1 (tribbles pseudokinase 1)
- NECAP2 (NECAP endocytosis associated 2)
- TFRC (transferrin receptor)
- ERI1 (exoribonuclease 1)
- FAHD2A (fumarylacetoacetate hydrolase domain containing 2A)
- ABI1 (abl interactor 1)
- IFNGR1 (interferon gamma receptor 1)
- KCNK13 (potassium two pore domain channel subfamily K member 13)
- ZFTRAF1 (zinc finger TRAF-type and ring finger containing 1)
- POPDC1 (popeye domain cAMP effector 1)
- SHROOM1 (shroom family member 1)
- KCNJ12 (potassium inwardly rectifying channel subfamily J member 12)
- FXR1 (FMR1 autosomal homolog 1)
- ECT2 (epithelial cell transforming 2)
- VPS8 (VPS8 subunit of CORVET complex)
- TTLL4 (tubulin tyrosine ligase like 4)
- INCA1 (inhibitor of CDK, cyclin A1 interacting protein 1)
- FAM149B1 (family with sequence similarity 149 member B1)
- ASS1 (argininosuccinate synthase 1)
- ZNF81 (zinc finger protein 81)
- TMEM229B (transmembrane protein 229B)
- TRIP11 (thyroid hormone receptor interactor 11)
- SPA17 (sperm autoantigenic protein 17)
- RPS9 (ribosomal protein S9)
- KIF3C (kinesin family member 3C)
- RIOX1 (ribosomal oxygenase 1)
- PLEKHD1 (pleckstrin homology and coiled-coil domain containing D1)
- QPCTL (glutaminyl-peptide cyclotransferase like)
- SIRAL2 (SIR2 antiphage like 2)
- NDUFV1 (NADH:ubiquinone oxidoreductase core subunit V1)
- ARL17B (ARF like GTPase 17B)
- ZNF112 (zinc finger protein 112)
- AMY2B (amylase alpha 2B)
- NEK9 (NIMA related kinase 9)
- EVI2B (ecotropic viral integration site 2B)
- TM7SF3 (transmembrane 7 superfamily member 3)
- SDC2 (syndecan 2)
- CRIPTO (cripto, EGF-CFC family member)
- MSRA (methionine sulfoxide reductase A)
- CDK10 (cyclin dependent kinase 10)
- SLC25A36 (solute carrier family 25 member 36)
- DACH1 (dachshund family transcription factor 1)
- CBX3 (chromobox 3)
- AIFM1 (apoptosis inducing factor mitochondria associated 1)
- WFS1 (wolframin ER transmembrane glycoprotein)
- PTPN4 (protein tyrosine phosphatase non-receptor type 4)
- TMEM182 (transmembrane protein 182)
- MIPEP (mitochondrial intermediate peptidase)
- SP4 (Sp4 transcription factor)
- BRD8 (bromodomain containing 8)
- PTPRA (protein tyrosine phosphatase receptor type A)
- PKM (pyruvate kinase M1/2)
- ETFB (electron transfer flavoprotein subunit beta)
